BTK knockdown 96h PC3
Homo sapiens, Enrichr library L1000 Kinase and GPCR Perturbations

Set type: genes differentially expressed after knockdown, knockout, mutation or overexpression of the named gene
Resource: https://clue.io/

Up-regulated or higher (300):
ABCC8, ABHD6, ACHE, ACOT11, ACTL6B, ADAMTS13, ADAP1, ADGRF1, ALDOB, ALOXE3, ANAPC2, ANGEL1, ANGPTL2, ANGPTL8, APCS, ATN1, ATP2B2, B3GALT1, BCL2L2, BICRA, BLCAP, BRSK2, C5AR2, CACNA1B, CACNA1I,
CASP10, CASZ1, CBLB, CCDC40, CDIP1, CDK5R1, CDKN2A-AS1, CELA2B, CEP250, CFAP43, CFAP45, CHN2, CHRNA4, CLDN9, CLTB, CNGA1, CNOT4, CNPPD1, COL16A1, COQ8B, CPNE1, CRHR1, CRYBB2, CRYBG2, CTSD,
CUL1, DCAF4, DECR1, DGCR6L, DHX16, DNAAF8, DNAH9, DNAJB2, DPYS, DRD2, DUSP21, DUSP7, DYM, EDA, EEF1G, EFR3B, ELP6, EPB42, EPHA1, ETV3, ETV6, EZH1, F2, F2RL3, FAM120C,
FAM90A1, FASTKD4, FBXL18, FBXO42, FDFT1, FFAR2, FLCN, FSD1, G0S2, GALR2, GBX2, GCM2, GEMIN7, GOLGA8G, GPLD1, GRIN1, GRK1, GRTP1, GTPBP1, H1-5, H4C7, H4C8, H6PD, HDAC11, HEBP1,
HELLS, HLA-DOA, HLA-F-AS1, HNF4A, HOXD12, HSD17B1, IFT27, IL12RB1, IL15, IL3RA, ILKAP, INHA, INTS1, IRF9, KCNJ5, KCNJ9, KCNQ2, KIAA1661, KIF25-AS1, KIF26B, KIR2DL4, KLHDC2, KLHL1, KLK15, KNL1,
KRT19P2, LARP7, LGALS9, LOC220077, LOC400084, LONP2, MAD2L1BP, MAGEB3, MAK, MAL, MAPK11, MAPK4, MAT2A, MAU2, MC3R, MEAK7, MGAT3, MGAT5, MIEF1, MLNR, MMP15, MMS19, MPIG6B, MRE11, MRM2,
MRPL2, MRPS11, MSI1, MTHFR, MTMR3, MYCBP2, MYO7B, MYT1, MZF1, NCKIPSD, NECTIN3, NEUROG3, NGB, NOL3, NOL7, NOLC1, NOSIP, NPFFR1, NR5A1, NTSR1, OPRK1, OR1F2P, OR7C1, P2RX2, P2RX7,
PADI4, PBOV1, PCDH11X, PCDHB13, PCDHB17P, PCDHB8, PCDHGA10, PCYT1B, PDCD11, PDE4C, PDLIM3, PHF20L1, PHKG1, PHLDB1, PITPNM3, PITX3, PIWIL2, PKD1L1-AS1, PLAAT2, PLLP, POLL, POU3F3, PPAN, PPIEL, PPP2R2D,
PQBP1, PRDM12, PRDM9, PRKAG2, PRM1, PSG6, PTCRA, PTGS2, RAB40C, RADX, RAI14, RANGAP1, RAP1A, RAP1GAP, RAP2A, RBM22, RERGL, RFPL1, RGS12, RIN3, RNF17, RPL13, RPL23A, RPL3, RPL35A,
RPL7A, RPL9, RPN1, RPS10, RPS3, RS1, RUNX1T1, SCYL3, SERPINA3, SLC12A4, SLC22A6, SLC52A1, SLC5A2, SNAP25, SOCS1, SPACA1, SPIN2A, SSTR3, ST6GALNAC2, STK38, STXBP2, SVEP1, SYT12, SYT5, TAB1,
TAF1, TBX1, TCEAL2, TESK1, TEX28, TGIF2, TIAL1, TIGD6, TMEM40, TMEM59, TONSL, TOR3A, TPSG1, TPT1, TRAK1, TRAPPC6A, TRIM2, TRPC2, TRPV6, TUBB4A, TULP1, TULP3, TXNIP, UBXN7, UCP1,
UPF2, VAC14, VHL, VWA7, WBP2, WDR25, WDR5B, WIZ, WNT6, WSCD2, XRCC6, YJU2B, YOD1, ZC3H7B, ZCCHC14, ZFP2, ZNF16, ZNF212, ZNF276, ZNF331, ZNF667, ZNF674, ZNF771, ZNF80, ZSWIM1

Down-regulated or lower (300):
AAGAB ABCC3 ABCF3 ACADS ACAT1 ACSBG1 ACTL7B ADAM20 AGMAT AKIRIN2-AS1 AOC3 APBA1 APH1A ARHGAP24 ARMC7 ARMCX4 ATP5ME AURKA BCAR3 BIRC5 BLZF1 BRCA1 BRIP1 BUB1 CADPS
CBR3 CCDC28B CCL27 CCL7 CCNA2 CCT5 CDC20 CDCA8 CDK2AP1 CEMIP2 CENPN CENPO CFL1 CHAC1 CHD1L CHEK1 CHKA CHRD CHRNA6 CHST11 CLASP2 CLCN5 CNOT1 CNTNAP2 COLEC10
COPS7B COQ10B COX10 COX16 CPN2 CREG1 CTAGE9 CYC1 CYP2W1 DERA DIAPH2-AS1 DIMT1 DNAJC9 DNM1 DNMT1 DONSON DPH2 EED EID1 EIF4E EIF4G2 ELF1 ELK1 EMC1 ENOPH1
ENOSF1 EPB41 EPHA5 EPHX3 EPN3 ERC1 ERCC2 ERLIN2 EXOSC9 FAM110D FAM204A FAM66D FANCG FANCI FCAR FGL1 FIBP FKTN FMO3 FOXJ3 FOXN1 FOXN2 GABPB1 GABRG3 GID4
GLRB GTPBP3 GYS1 GYS2 HAB1 HAUS3 HAUS5 HEATR3 HMGCS1 HMGN5 HMMR HNRNPDL HNRNPR HPRT1 HRH1 HRH4 IARS1 ICMT IGFBP7 IL9 ING2 INPP4A INSL4 JAG1 JPT2
KATNB1 KCNJ13 KCNK7 KPNA4 KRT37 KYNU LAMC2 LASP1 LBR LGALS13 LRRC75B LTB4R LYPLA2P1 MARCKSL1 MAX MBNL1 MED31 MEFV MELK METAP2 MIA2 MLEC MLLT10 MOCS3 MPZL1
MSH3 MST1L MT2A NALF1 NCOR1 NDUFA5 NFIB NFYA NISCH NOL6 NPAS3 NRF1 NRXN1 NUBP2 NUDT7 NUP188 NUP62 NUP62CL NUP85 NUP88 OR7E47P OTUB2 P2RY1 PAICS PCNX4
PDS5A PEX12 PEX13 PGRMC1 PHTF1 PLA2G5 PLK4 PML POLG2 POLR1F POLR1G PPM1A PPP2CB PPP4R2 PPP6R1 PRDM4 PRO2012 PRORP PRPH2 PRR5L PRSS23 PSMD12 PSME3 PTBP3 PUF60
RAB35 RABEP1 RAP2C RBM34 RDH8 REST RHO RIF1 RIMS1 RNF38 RPL6 RRP15 RRP1B RRP8 RUNX2 RXYLT1 SACM1L SAMD4B SCAI SCAND2P SCARB2 SCCPDH SDHB SEC14L1 SECISBP2
SH3BP1 SHLD2 SIGIRR SIGMAR1 SIRT6 SKIC3 SLAMF7 SLC25A32 SLC29A2 SLC6A15 SMARCA2 SMARCD2 SMC1A SMU1 SNRNP27 SNW1 SOCS7 SOSTDC1 SPATA2 SPR SPTLC1 SRP72 STAP1 SUV39H1 SYT2
SZRD1 TAF5 TAF6L TAS2R16 TBR1 TCERG1 TCF3 TECTA THAP11 THOC7 THRA TIMELESS TIMM9 TLE1 TLR4 TMEM267 TMEM50A TMUB2 TNFAIP2 TNFRSF10D TNIP2 TOR1AIP1 TOR4A TRAF2 TRAK2
TRAM2 TRIM9 TSC22D2 TSPAN14 TTC21B TXLNG U2SURP UBE2D3 UBE3A ULK4 USP7 VIM VPS45 WASL XIAP YIF1B YTHDC2 ZBTB39 ZBTB7B ZC3H14 ZCCHC4 ZNF223 ZNF484 ZNF518A ZSCAN12
